Set: BRD-K26399271
Species: Homo sapiens
Database: Harmonizome dataset LINCS L1000 CMAP Chemical Perturbation Consensus Signatures
Set type: small molecule perturbation
Association: gene-small molecule associations by differential expression of gene following small molecule perturbation
Measurement: gene expression by L1000 assay

Increased expression (162):
CCDC69, FER, SLC9A6, C9orf78, CHD1, USP8, ARID4A, CRYBG3, CHPT1, PRPH, ATP8A1, AVPI1, DDN, TRIM37, TTR, IL33R, RAB33B, CDO1, GDPD2, UBE2N, EBF2, PPIP5K2, A1CF, MOAP1, APOA1,
MEX3C, KCTD9, MMD, STK3, COX5B, PSORS1C2, BEST1, PRKAA1, POP5, UCHL3, ACVR2A, OSBPL9, PIGA, MBD1, SLC35D1, GFOD1, SLC68A1, NPHS1, GAS7, SEL1L, TLE4, CUL2, PLPPR4, CSGALNACT2, TSLIG3A,
MPPE1, ATP6V0A2, SNCA, PLEKHF2, MAB21L2, NAALAD2, WIPI1, PCK1, SNRNP27, HACD2, PPP1CC, ELOC, SPINK1, CLDN1, CHRNA10, CSF3, IFT25, ERG28, CYP1A1, COX7A2L, APOA2, ANKRD28, LANCL1, RPS6KA3, GLRX2,
FKBP3, TENM3, MRPS31, BBX, F11R, IL36RN, MINDY2, PKIA, HUNK, LMCD1, CUL3, ALDH6A1, YOD1, MCC, BTNL3, SYT1, FBLN5, NHS, H2AC6, XPNPEP2, PLXNC1, DSC2, EIF4EBP2, IFI6, PPP4R4,
DYNC1LI1, SPIB, AGTPBP1, TSHZ2, HAND2, LCE2B, SEPTIN6, GJB1, MAP3K13, PPM1D, XRCC4, ARHGAP5, CAMLG, OTULINL, ACVR1B, PRKAA2, H3-3B, UBE2V1, EPHA4, NOS2, GATA6, PROC, WDR48, L2HGDH, BMAL1,
AP3S1, TEK, SAR1A, GPN3, COX6C, TBCC, RDH8, AFG2B, PBK, WDR47, JTB, CDSN, F2RL1, TMED2, COX6A1, IP6K2, SELE, OCRL, CLDN16, KPLCE, PDZD2, CNTNAP2, PPP6C, VPS13B, EBAG9,
USP32, TAF2, MEP1A, HOXC4, RUNDC3B, RPL15, DACT1, NEFM, APOB, IFI27, FABP1, GET3

Decreased expression (305):
FKBP4, TOP3B, TECTA, KIAA0319, GGA2, PPFIA4, ZNF702P, PTPRF, PPIL2, CABIN1, OPCML, LPAR2, GABRA6, CTDNEP1, ZNF74, SFI1, DNMT3L, CTAGE11P, PLP2, SMARCB1, PHKA1, OLIG2, OR2W1, STX4, PIK3R5,
IKZF2, MED15, E2F4, LRRC37A4P, HMGA1, IFNA4, PRAME, UCP1, GPR132, CDK3, KLHL22, ACADVL, LOC155060, ZNF287, GALNT7, TRIM45, ADAM5, UBE2L3, MID2, PSMB6, NRN1, TMEM147-AS1, MCRS1, B4GALT5, PTPN7,
ZNF282, GGT1, ZNF253, GDF3, CA1, KRT36, RGL2, QSOX1, WNT5B, LAMA5, RHPN1-AS1, NPRL3, ACOT11, RAB36, IKBKB, TSC2, GGA3, BCR, HIPK2, F2RL3, SNRPD3, LY6G5C, GTPBP1, IFNA1, GPSM3,
IFNB1, GGTLC1, CRYBA1, DSCR4, NXPH3, HTR7P1, AZU1, TTC4, COMT, NFIX, CBLN1, BCAN, ADAMTS6, PES1, NSUN7, LRRC14, LRP5, ITPR1, GEMIN4, MUS81, CYP2A6, PCDHB1, KCNC1, SIPA1, TNR,
LDHB, NIT1, HOMER3, EYA2, BRD4, TSPOAP1, SNU13, TIMP4, NR0B1, RABEP1, CSN1S1, IFNA7, FXYD5, HIP1R, BAZ1B, PEX11A, TLE2, RUSF1, WDR74, NEU3, IL4R, DGS2, PLEKHS1, DLK2, ANXA1,
TKFC, ZFP37, OR5I1, ILF3, BARX1, NSUN5, BRINP1, TCF25, CYP2B6, S100A8, RAD54L2, IFNA10, PKM, PHC1, GRIK3, IFNA21, EEF2KMT, HCN4, RUNX2, PSMB2, LAG3, DLG3, FUT9, ASMTL-AS1, TCIRG1,
ZNF280A, DNAJC11, KAT2A, COL1A1, FAM13C, ZNF816, GNG13, SRRM2, RIT2, MMP27, TMEM63A, TDRD12, NSUN5P1, CDY1, LMF1, SEMG1, MBTPS2, ZFP2, PERP, INPPL1, DEAF1, GMIP, ZNF107, ASIC1, IPO13,
MRM3, DHX38, TCN2, DGKQ, TNFRSF1A, ANGPTL4, PHOX2A, HCRTR1, RANBP1, COLEC10, FOXM1, TP53AIP1, DENND4B, PWP2, MCHR1, KCNJ16, NRDE2, UBE2I, SIRAL2, CLEC4E, RAB27A, BANF1, TMED1, SPG7, ARL4C,
TCF7L1, POLR1E, CSF3R, MRPS14, ZNF471, CEP250, ARNT2, CENPT, EIF4ENIF1, KLRG1, ZNF93, ZDHHC4, FAT1, FPR2, CFAP43, MACROD1, GHRH, CBY1, GSTT2, PLEKHA2, PRPF8, LRP5L, GSE1, CD28, DLG5,
TOR3A, MIR9-1HG, KRT15, OR10C1, RFX7, DDX56, POM121L9P, KCNC4, KCNJ3, PATZ1, SCAMP4, CRTAM, KCNN2, YEATS2, USP49, ZNF180, NINL, FAM90A1, CDK10, SLC26A10P, KRTAP2-4, TLN1, BCO1, GABRA4, PMM2,
PIDD1, GABRB2, GJA1, KRT32, CYLC1, PPM1F, COL1A2, FGFR1, B3GAT1, SCD5, PKD1, ERMAP, TMEM248, ZNF273, TAS2R8, VPS35L, TERF2, CHST10, FAM86C1P, IL23A, C1orf159, NMT1, OAZ3, UFC1, BUB1B,
ANP32A, ASPH, SORCS3, VAC14, CA9, DUSP21, DRC4, CWC25, LTF, CYP26A1, DNAH2, RARS2, OGDH, RCC1L, POLDIP3, SON, RPS6KA6, ANKEF1, KDM5B, RBFOX2, FASTK, TEX15, ANKRD6, PPEF2, SCMH1,
SUGP1, COL19A1, OBSL1, MDK, RNF121
